Pimozide_NCI-H460
Homo sapiens, Harmonizome dataset Tahoe Therapeutics Tahoe 100M Perturbation Atlas

Pimozide perturbation in NCI-H460 cell line (Tahoe Therapeutics)

Set type: drug perturbation
Association: gene-drug perturbation associations by differential expression of gene following drug perturbation
Measurement: gene expression by RNA-seq

Increased expression (100):
GDA, FN1, NAMPT, CDH11, EFNA5, TRIO, RASSF8, FNDC3B, MYOF, DCBLD2, LIMCH1, EPB41L3, NPAS2, NEK7, PGK1, ASPH, ZEB2, GAPDH, NRCAM, TGFBI, ELL2, SRGAP1, TM4SF1, TXNRD1, SEMA3A,
SPTBN1, SAMD4A, KYNU, CRIM1, TBC1D8, COL8A1, TFPI, PDLIM5, PTPN12, COL5A2, CD109, RTN4, CXCL8, GRAMD1B, FLNB, TGFBR1, DOCK4, SLC39A8, AGFG1, CTSC, OSMR, ENAH, ESYT2, COL4A6, PPFIBP1,
BIRC6, ADAMTS6, LAMC1, ANKRD28, TFPI2, FTH1, GPRC5A, MFF, SLC38A2, BCAR3, ARHGAP29, ATP13A3, DYNC1H1, EEF1G, TNPO1, SLC7A2, SPAG9, SERPINB2, AVL9, PRRC2C, PM20D1, IGFBP3, PHLDB2, SLC7A11, GBE1,
PTEN, IGF2BP3, LDHA, PABPC1, COL4A5, SPOCK1, SH3KBP1, BRWD3, USP9X, AKT3, MKI67, AKAP13, BMERB1, ANKRD17, PDE10A, CARD16, TMX4, NBAS, WDFY2, ERRFI1, GLIS3, RAPGEF2, MCL1, CLTC, PJA2

Decreased expression (100):
- VIM (vimentin)
- TMSB10 (thymosin beta 10)
- TPT1 (tumor protein, translationally-controlled 1)
- RPS6 (ribosomal protein S6)
- PTMA (prothymosin alpha)
- RPL31 (ribosomal protein L31)
- DPP10 (dipeptidyl peptidase like 10)
- PDE3A (phosphodiesterase 3A)
- RPS8 (ribosomal protein S8)
- RPS19 (ribosomal protein S19)
- RPLP1 (ribosomal protein lateral stalk subunit P1)
- RPL37A (ribosomal protein L37a)
- FTL (ferritin light chain)
- RPS12 (ribosomal protein S12)
- RPS24 (ribosomal protein S24)
- RPL35A (ribosomal protein L35a)
- RPS23 (ribosomal protein S23)
- HSP90B1 (heat shock protein 90 beta family member 1)
- CDH13 (cadherin 13)
- RPS29 (ribosomal protein S29)
- RPL34 (ribosomal protein L34)
- RPS3 (ribosomal protein S3)
- RPS27A (ribosomal protein S27a)
- PRKN (parkin RBR E3 ubiquitin protein ligase)
- RPL7A (ribosomal protein L7a)
- RPL9 (ribosomal protein L9)
- RPL23 (ribosomal protein L23)
- RPL26 (ribosomal protein L26)
- RPL19 (ribosomal protein L19)
- RPS13 (ribosomal protein S13)
- RPS25 (ribosomal protein S25)
- NALF1 (NALCN channel auxiliary factor 1)
- RPS27 (ribosomal protein S27)
- LSAMP (limbic system associated membrane protein)
- RPLP2 (ribosomal protein lateral stalk subunit P2)
- PTPRM (protein tyrosine phosphatase receptor type M)
- RPS17 (ribosomal protein S17)
- AUTS2 (activator of transcription and developmental regulator AUTS2)
- RPS14 (ribosomal protein S14)
- ATP1B3 (ATPase Na+/K+ transporting subunit beta 3)
- MT2A (metallothionein 2A)
- RPL36 (ribosomal protein L36)
- PDE4D (phosphodiesterase 4D)
- RPS10 (ribosomal protein S10)
- S100A10 (S100 calcium binding protein A10)
- B2M (beta-2-microglobulin)
- RPL37 (ribosomal protein L37)
- RPL38 (ribosomal protein L38)
- DHRSX (dehydrogenase/reductase X-linked)
- CADM2 (cell adhesion molecule 2)
- RPL36A (ribosomal protein L36a)
- INTS6 (integrator complex subunit 6)
- RPL12 (ribosomal protein L12)
- RPS16 (ribosomal protein S16)
- RPS21 (ribosomal protein S21)
- RPL28 (ribosomal protein L28)
- EIF1 (eukaryotic translation initiation factor 1)
- CUX1 (cut like homeobox 1)
- HLA-B (major histocompatibility complex, class I, B)
- XYLT1 (xylosyltransferase 1)
- PRELID2 (PRELI domain containing 2)
- AEBP2 (AE binding protein 2)
- RPL5 (ribosomal protein L5)
- SQSTM1 (sequestosome 1)
- GLRX (glutaredoxin)
- RPL11 (ribosomal protein L11)
- MAML3 (mastermind like transcriptional coactivator 3)
- LMNA (lamin A/C)
- HLA-A (major histocompatibility complex, class I, A)
- PCDH15 (protocadherin related 15)
- RPL27 (ribosomal protein L27)
- RPL35 (ribosomal protein L35)
- RABGEF1 (RAB guanine nucleotide exchange factor 1)
- RPS11 (ribosomal protein S11)
- ASTN2 (astrotactin 2)
- DENND1A (DENN domain containing 1A)
- RAD51B (RAD51 paralog B)
- IMMP2L (inner mitochondrial membrane peptidase subunit 2)
- GNAS (GNAS complex locus)
- SMAD2 (SMAD family member 2)
- RPS15 (ribosomal protein S15)
- RPS5 (ribosomal protein S5)
- SOX6 (SRY-box transcription factor 6)
- WARS1 (tryptophanyl-tRNA synthetase 1)
- NCKAP5 (NCK associated protein 5)
- PCDH9 (protocadherin 9)
- P4HB (prolyl 4-hydroxylase subunit beta)
- RPL13A (ribosomal protein L13a)
- RACK1 (receptor for activated C kinase 1)
- MAP7 (microtubule associated protein 7)
- KIAA0825 (KIAA0825)
- NR4A1 (nuclear receptor subfamily 4 group A member 1)
- VCL (vinculin)
- ENO2 (enolase 2)
- RPL15 (ribosomal protein L15)
- C9orf153 (chromosome 9 open reading frame 153)
- NR4A2 (nuclear receptor subfamily 4 group A member 2)
- OGDH (oxoglutarate dehydrogenase)
- RPL32 (ribosomal protein L32)
- ISG15 (ISG15 ubiquitin like modifier)
